# CRCGN009_HEPG2_24H:K01

Organism: Homo sapiens
Source: Harmonizome dataset Carcinogenome Chemical Perturbation Carcinogenicity Signatures
Set type: small molecule perturbation
Association: gene-small molecule perturbation associations by differential expression of gene following small molecule perturbation
Measurement: gene expression by L1000 assay

p-cresidine 38.8 um perturbation at 24 h in HEPG2 (Carcinogenome)

Increased expression (1000):
BACE2, MYLK, NR3C1, OXCT1, RPL39L, CBR3, CCNA1, ADRB2, DHX29, PTGS2, PHKG2, TAC4, MAMLD1, NANOS3, PPARG, INPP4B, ANO1, CYCS, E2F2, EPHB2, ST3GAL5, CARMIL1, ZNF589, CBR1, HDGFL3,
ABCC5, PRAF2, PRKCH, ALDOC, TAS2R13, EPHA3, MAP7, SATB1, GNAT3, CDK5R1, PIK3R3, CASP2, ADGRE5, PRH1-TAS2R14, SFTPB, RPS6KA6, RFX3, TATDN2, HOXA10, KCNJ10, RRAGA, GUCA1B, ZNF460, LMTK2, SYTL2,
LCN2, GAN, PRDM5, P4HTM, LGALS13, NUCB2, FOXE3, CDH20, ARHGAP24, PRKCE, ADAM20, COL14A1, ZNF225, ZBTB6, ADCYAP1, BUB1B-PAK6, TSSK1B, ZNF780A, CDKL2, FAM76A, SLC5A2, CBL, GPR75, PPEF2, PRND,
GFPT2, TGFB3, PAPOLB, HTR1F, PDE7B, ELAVL2, KIF26B, HTR3B, LGI2, TCP10L, UTY, ZNF780B, IL13, TAS2R4, COQ8B, MDM4, TMEM223, TIAM1, OR5I1, OR2F2, KANSL3, GFM1, TAF4B, IL1B, CCDC177,
ETV1, SAMD4B, NPHP1, ZBTB33, OR10H3, MAPKAPK2, PKD2L2, KCNAB3, RGS17, NOX3, TEX12, AANAT, ZNF493, STON1-GTF2A1L, FAM135A, DYRK3, PCDHGA11, IKZF3, AKAP5, NFIL3, PARD6B, ZNF81, ASH1L, MAPK8, NEU3,
SPATA31A3, ZNF675, VSTM4, ZNF507, DENND5B, MED31, FBXW10B, MS4A5, LSR, OR10J1, ZNF221, POU6F2, KCNJ6, OR1D4, LOXL1, MBNL1, SHH, TCEANC2, GNG13, EVC, NPY4R2, NHERF4, IRGC, PHF14, ZNF343,
CNTNAP3B, ACRV1, ADAMTS20, KRTAP2-3, ATXN7, OR2J3, GRK4, OR3A1, ZIC4, IFNW1, RCVRN, DOT1L, MAGIX, KPNA5, SLC22A14, ANKRD34C, TLL2, RELB, FGF16, TNFSF11, GLT8D2, GAPDHS, ADAM29, ATXN3L, CAPN11,
C2CD2, ADAM22, TRPC7, KCNJ9, ANKS1B, OR2S2, LOC107985101, CRHR2, NRIP2, FGF8, DCC, KNL1, GPT, ZNF80, GRIN2B, TREH, CCDC144A, PTH1R, ZNF549, OR1A2, HID1, IL5, PPP4R3B, PLSCR2, CRYBG3,
IKBKE, RCN3, LCOR, CABP5, DDX4, GPR12, IFNA5, ZPBP, OCM2, COLQ, NEUROD2, SHOX, HS3ST3B1, TFCP2L1, MNMIP1, IFNA7, ADAM21, ZFY, HTR1D, ABCD2, GRM5, PTTG2, CYSLTR1, IFNA1, AIPL1,
GPR68, AGTR2, MGAM2, LRRC37A3, SLC25A31, TSBP1, AFF3, SPICE1, GNAT2, CNTN5, PDE10A, NEUROD4, IKZF1, CHRNB3, IL12A, ZNF613, IFNA10, PITPNM3, RUNX2, PLXDC1, GRM7, CMKLR1, GML, KLRC4, DCHS2,
NSUN7, TRPM1, SNAP25, CHRM2, ONECUT1, ZNF141, NMBR, OR2W1, TRPC5, OR1A1, KRT36, INO80D, FAM13C, KIF24, FOXH1, IL17F, OR3A3, TMOD2, ZKSCAN7, CEND1, OR2B6, HERC6, CYLC2, SLC25A30, PRAMEF12,
TRIM49B, EML3, GABRB3, PEX11A, PPARGC1B, RBMY1J, ZNF682, CRYGA, DCAF13, CDC14A, NKX2-1, ULBP1, TRPV5, PLAGL1, IFNA21, PBOV1, MYO16, ZNF235, ZNF132, CYSLTR2, SRD5A3, ZNF440, UNC5C, OR7A10, BTN1A1,
C1QTNF3, CHMP6, EMSY, PPP4R4, LDHAL6B, BCO1, GRM6, OMD, MC5R, EHMT1, KCNA10, SH3PXD2A, DGKE, BRDT, SLC5A12, GPX5, EYA3, NPBWR2, SOX30, PAX1, TRHR, IFNA8, CHRNB4, AQP6, ZNF471,
EXOC6B, USP29, GCNT4, OR3A2, CFAP46, USH2A, GCM2, KCNA3, ULK1, VN1R1, ZNF550, STXBP5L, GPER1, AURKC, GHSR, SSTR4, LOC128966601, CBLN1, SP4, THBS4, SCN2A, FGF7, KIT, NHLH1, MYH15,
KCNH4, KRT37, SEMG1, SCRN3, DCAF1, SLC6A5, HCN4, GALR2, AGBL3, AEBP1, OVOL1, ADM2, SPACA1, ADAM30, CGRRF1, AGO4, SYNGR3, TAS2R7, CTAGE1, AMELX, ZNF180, APBA1, EBF2, HHLA1, OR2J2,
GP6, PCDHB8, OR10H2, KCND2, ZBTB44, PDE12, TRMT9B, DACT1, IFNA16, GNGT2, GPR31, BMP3, ZNF835, FOXD3, CRISPLD2, ADCY10, ATP10A, BMP15, SLC5A7, ACOXL, IMPG1, RAD21L1, FSTL4, PRKCG, SPO11,
GNRH1, IFNA6, OPN1SW, NDST3, MAGEB3, HSD17B3, KERA, BCL2, LMCD1, OR7A17, AFF2, INSL6, MTNR1B, WNT3, RORB, COL19A1, EDIL3, NME8, MTMR7, CLDN9, ZNF157, SLC24A4, FAABTP, B3GALT1, B3GALT5,
TNN, GPR45, DENND2D, USP9Y, ADAMTS6, FRAS1, SIK3, TEF, DIAPH3, ASIC1, COL4A1, TAAR2, RBMS3, TMEM101, TAS2R8, IL6, CIBAR1, DLGAP2, CD40LG, MYOZ3, CXCR4, TAS2R16, ALOXE3, ZNF674, IRS4,
GJA3, DNAH2, LATS1, GPR15, GJA9, H2AP, TANC2, ZBTB39, ZNF254, PRSS50, OR11A1, GSC2, TLL1, DAAM2, ZNF234, GRIK3, REM1, SEMG2, KCNAB1, KMT2D, ZNF492, ABL2, TESPA1, PPP4R3A, PEDS1,
GCM1, KLF8, ELOA2, LCT, GABRA5, MMP16, GABRR1, PLP2, IQSEC3, ERCC4, OR2B2, ZNF280B, TRPC3, THBD, VENTX, TLR6, SCAF8, LOC100996750, UBQLN3, LNPEP, CEP152, A4GNT, DCUN1D4, CEACAM4, MAGEL2,
NTRK3, PRKN, PHF20L1, PHEX, OR1E1, PURG, NFATC4, CD180, ACR, RNF32, EDN1, QPCTL, ZNF37A, IL3, NIPSNAP3B, TACR3, AMHR2, CRYBA4, FCER1A, GJC2, ADGB, CLEC4E, GOLGA6B, NTM, TBL1Y,
CSN1S1, KCNE2, TIGD6, MPIG6B, TRPM6, PLA2R1, ASXL3, PDZD7, IL19, LOC128966570, NLRP1, SPTBN5, CENPC, NYX, CALCR, QSER1, ROS1, DEPTOR, CFAP68, VHL, ST8SIA3, HECW1, TMPRSS5, PDHA2, GLI2,
OR2H1, CMKLR2, TBR1, VAMP1, EMC10, ZNF407, KCNG2, MYBPH, SLC30A4, GP5, GDAP1, CYFIP2, FRY, CRK, LPAR2, PAF1, NRDE2, ZNF711, DRD5, GIPR, TGFBR1, MMP2, ANKRD36C, OR1E2, MATN1,
FSHR, ZNF654, IL24, FAT4, FBXO24, DSTYK, TOM1L2, PDE6A, RFX5, EFNA2, KCNA5, APOL5, SRPX, GLRA3, FOXN1, TAF7L, IL25, PRLR, SYNE1, PPP1R17, ZNF154, DYRK1B, IKZF2, EDNRA, SPTLC2,
GPX7, NRL, SIRPG, IFNA2, SUV39H2, PDE6H, ZNF442, ZNF208, OSBPL7, TSPO2, CNTN6, SPATA1, CRYBA1, POM121L2, PDE6C, CDH9, CDY1, DRD1, ZNF214, MLNR, CCR3, PACC1, TBC1D30, PPIC, PPP1R3A,
KLHL21, MAB21L2, ARPIN-AP3S2, CCL2, GUCY2F, LRAT, PYHIN1, NTNG2, SLC66A3, HRH4, OR1D2, HLA-DMA, COL10A1, CASS4, EPM2AIP1, TNFRSF8, LRTM1, AKAP4, WRNIP1, PCDH11X, CCL21, PPFIA2, FUT2, KCNK13, MBTD1,
ATP8B3, GRID2, ZNF480, EPHA7, MPP2, PLS1, CHRM5, CEP97, CCDC7, HOXB8, BACE1, ZNF227, MTRF1L, PREX2, MXD4, ASB1, LYZL6, TAAR5, DRP2, LDOC1, NIPAL2, DISC1, PRAMEF13, LOC100996709, TMEM212,
ZNF391, MEOX1, GUCY1A2, TAS2R3, NOTCH4, OR7E24, SYCP1, COMP, CASR, CNKSR2, SIGLEC5, MSX2, ARHGEF15, LALBA, POU3F4, CTLA4, AUTS2, KCNV2, ADRA1A, DRD3, SKIL, SGCB, NECTIN1, PTPN21, MINAR1,
CCDC82, KRTAP1-3, WDR4, ATP1B4, SENP7, TRIM49D2, PCDHGA9, ORAI2, SLC13A4, RAVER2, RFPL1, MTNR1A, PRR5L, MAP2K6, PCDHA3, NFATC1, HOXC5, HTR2A, GJB4, KAT6A, MTMR3, PRR15L, CATSPERG, MYT1L, CACNA1G,
MS4A2, FSCN2, SC5D, GPR87, ZNF660-ZNF197, OPRM1, TET3, ERN2, NPVF, RDH8, ANTXR1, ARSF, POU3F3, GPR27, TLR7, RNF122, CHRND, DGKB, DCLK1, PCDHGB5, COL4A4, S100G, ADAM18, GAD2, H4C7,
DSCAM, PLPP1, UBASH3A, IPO8, GJD3, EDA, ZNF778, PRKG1, CHRNA6, RND2, IL11, DLK2, PDE4D, CUZD1, KRTAP5-2, OBSCN, ZBTB3, ICOS, ESR2, CFAP43, CACNA1C, MSTN, NHLH2, OLFML2B, MEST,
IL4, GABRQ, JAK3, AFF4, ZNF814, ITGBL1, OR2F1, SEMA7A, TNP2, CXCR1, KCNQ4, RECK, SSTR1, SIDT1, ABCA4, MMAB, EFR3B, CD200R1, TEP1, SEC31B, ASCL2, CYP2R1, ZNF556, PLA2G2F, NSD1,
B3GNT4, SHCBP1L, AP4E1, FOXRED2, MAML1, DOC2B, LGSN, CLDN14, ODF1, BRWD1, CA5B, LOC124906280, TTC22, IRF5, CNGB1, HCRTR1, PIM2, TRPM3, MATN3, SOCS4, FAM153A, SPTLC3, NUDT18, INPP4A, FAM168A,
SNTG2, RPS6KA5, TUBA8, SOX2, RASSF8, RHBG, ZFP69B, KRTAP9-9, SIGLEC8, USP11, SLC4A5, PCNX1, GPR135, CDX4, SPIN2A, ASCL3, KDM6B, POU4F2, ACTL7B, ZXDB, KIF5A, ALK, ACKR1, AAK1, CPLANE2,
GRIN2C, TASL, RSU1, EVX1, H2BC15, CAPN6, ANO10, KCNK1, ADAMTS3, BFSP2, AFTPH, LINC02210-CRHR1, DTNB, SLC16A8, EPHX3, ADAMTS12, ANKRD7, KAZALD1, INHBA, CCDC121, LAMP5, GFRA4, OXCT2, TNNC1, NTSR2,
RAB11FIP1, INCENP, GFRA2, FBXO38, GLP2R, ANKH, PTGER1, YOD1, MMP19, PRAMEF26, LRRN3, HNF4G, ATG10, THAP9, ADAM11, DRD2, GPR85, PHAF1, TBX5, CHD6, CHRM4, PKDREJ, PYGM, ATF7IP2, UNC93A,
NSD3, MYO19, SCN10A, TSSK2, MMP17, KCNA4, RASGRF1, YIF1B, AVPR1A, LIFR, CCDC9, COL8A1, SGCG, OR12D2, DOK3, TEX13B, CD101, ZZEF1, KRT85, LDHB, SLC2A4, LILRA4, TBC1D10C, SLC7A4, FHL5,
GNRHR, RUNDC3B, CTF1, GRIK1, MTMR10, KIFBP, SLC34A1, POLR2K, ZNF75D, VGLL4, CAMK2A, PCDHB1, CPQ, OR1G1, SLCO1A2, DLX6, PTBP2, NXPH4, RAMP3, MECOM, SPIB, IAPP, KRTAP5-3, RNASEL, RNF17,
PLCH1, PLSCR1, KRT35, AFAP1, CIITA, ADAMTS9, AQP7, RANBP17, BTG4, FOXP3, HLA-DRB4, ACSL6, IFT54, LOC124907012, OTULINL, SLC6A16, UST, STAP2, GPR3, NID2, LILRA1, ZNF34, SRY, COL11A2, EPB41,
OTUD7B, IL16, ZKSCAN8, PROP1, FPGT-TNNI3K, TG, ZAP70, PRDM9, CPLANE1, PLD2, GABRG2, IRAK3, CCN4, GPR21, ZNF639, GPR18, FFAR2, SLC2A11, CA10, DOCK9, DCX, OR10C1, CAMKMT, KCNC4, YBX2

Decreased expression (487):
UBE3C, SLC35F2, PIK3R4, HACD3, PCNA, DHRS7, LDHD, SUV39H1, DNAJA3, RPIA, RFC2, GTPBP8, ARID5B, TRAP1, CD58, CRELD2, PSMB8, PECR, CASP7, IDH1, HYOU1, CCDC86, ST6GALNAC2, PKIG, TSEN2,
TOMM34, LOC124907782, TIMM9, CHMP4B, AKAP8, MAPKAPK5, FBXL12, PRKCD, NCK2, SNX6, ACOT9, HSD17B10, NVL, NUP85, HMG20B, ZDHHC6, PAM16, CRYZ, ADI1, MRPL58, ERAL1, TWF2, KDM3A, CIAO2B, DYNLT3,
CETN3, CD320, GSTM2, NOL11, PCID2, SUPV3L1, MMS19, MRPS16, TM9SF2, SMG8, ASCC3, DNAAF5, TCTN1, YME1L1, COG2, NCK1, FKBP14, HNRNPF, MRPL46, MTA1, TARBP1, NFKBIA, DSG2, MRPL34, COG7,
UTP18, SPATS2, CDKN1B, JUN, SLC75A1, CTNND1, ALG11, ENTPD6, DERA, METTL22, ICE1, UBE2C, QSOX1, ABCF3, GLOD4, MRPS7, NIT1, TOR1A, HSPE1, CMTR1, PPP2R5E, GCC2, PTCD3, ISOC1, RABEPK,
RPP38, TIPIN, B4GALT5, TCEAL4, NAE1, MAP2K5, TMED10, ANAPC1, EIF4ENIF1, USP14, POLR2F, CERS2, SLC39A1, ITGB1BP1, CARS2, MCAT, MTO1, BYSL, TRIP4, FAH, GLT8D1, ATF6, PNKP, PSMD3, BCS1L,
TIMM44, BIRC2, SMARCD2, ITFG1, LGMN, YIPF6, C1QA, PLCB3, GINS1, CUL4A, NLRP2B, MTHFD1, TTI1, APMAP, TTLL12, UCK2, ATF5, TCFL5, DUSP6, UQCC1, MMP24-AS1-EDEM2, CASK, CCT5, TRIB1, PLOD1,
LOC124905557, ETHE1, FAT1, SYNE2, PMS1, ADSL, ABHD10, SEH1L, PSMB10, BEX2, IFRD2, RTN2, COQ9, ABCE1, RBKS, METTL25B, PMPCA, CEBPB, TDRD7, HEATR3, PALB2, NAGPA, E2F6, MAIP1, VTA1,
LMAN2L, NOC3L, TNIP1, LAS1L, BET1, CALM3, DTYMK, MRPL16, MAFF, WDR7, XPO1, UROS, TXNDC9, PSMA3, PSMB9, ZMIZ1, GRB7, CDC45, PUDP, LYRM1, CTSL, DFFA, TEFM, CLCN3, NCAPG2,
UTP6, NXT1, GET3, CLPP, SARS1, HDAC2, GABARAPL2, PEX14, ACTR10, SMC3, POLA1, DDX50, PARG, RHOT1, HYAL2, PARN, GMPPA, PTPRK, KANSL1, ACOT8, APOO, FCER1G, TWNK, SNAP29, WDR12,
KPNA3, MANF, SEC63, HOXA5, RGS2, TEX30, PRCP, EXOSC8, TBC1D8, HAX1, CIAPIN1, SETD3, P4HA1, SMPD4, MTMR6, CTCF, ANAPC10, LBR, EDEM1, RTCA, RPP40, RBBP4, MCFD2, TPD52L2, HJURP,
BATF3, MKKS, FIS1, PHB1, INHBE, FOS, VPS37C, XPO4, SDF2L1, SNX11, SLC7A5, GALNT15, NUP54, RRP9, DDX47, TM4SF4, TYROBP, OXA1L, CSTF3, EIF2B3, RFNG, CMC2, RAB8A, ERLIN1, MRPS2,
YRDC, RPP30, BRIX1, STK25, TTC38, MCM10, IRF2, SLC31A1, NIF3L1, SPEG, TMEM208, NHERF1, PDIA4, IER3, AURKA, C1QB, SNX5, GALNT1, TM9SF4, TLCD3A, BCKDK, PFDN1, ACOX1, MSH2, GEMIN6,
CDK5RAP1, MTRR, METTL4, TGDS, HOXB7, ADA, MCUR1, PRPSAP1, PUS7, YTHDF1, GPN3, USP33, GLRX2, SKIC2, PLOD3, NDUFB3, MVP, CSE1L, PRDX4, NOL8, ANKRD10, ECM1, SEC24B, CEP192, DECR2,
GSAP, PLEKHJ1, PREB, COX15, MORC2, WBP2, NIP7, LAMTOR5, DUS1L, ZNF133, CLK3, C1GALT1C1, IL32, DHX40, COLGALT1, CCDC51, CRNKL1, THOC1, NUP155, PTPN3, INTS12, DHX35, CUEDC2, DNAJC8, PGAM4,
PSMA5, SLC4A2, TSPAN12, RFK, NIT2, EBI3, MINDY1, TMEM230, DAG1, MRPL37, GTPBP2, CASP8AP2, ECI1, TFB1M, EEF1E1, RNPEP, TRIM39-RPP21, GRB2, NDUFS1, NUP62, SSNA1, SOX9, ZNF593, CTNNBL1, MRPS10,
CERK, IARS2, HSPA9, POLR3K, TRPC4AP, MRTO4, COPS7B, POMGNT1, MGST3, SUPT16H, CDC23, DUSP14, APEX2, PSMF1, RIOK3, IQGAP1, DYNC1I2, TMEM184C, ATP7B, TENT4A, NAT9, TSPAN1, BCL7B, LSM6, NT5DC2,
HEXB, SNRPD3, NPLOC4, CHUK, COQ4, VASP, ASCC2, DYRK4, HMGCL, TACO1, IMP4, AKR1A1, TMEM176B, ACY1, KCTD13, GTF2IRD1, RAI1, AMZ2, NFE2L1, KXD1, ZCCHC8, GSTM4, DEXI, UCKL1, SERINC3,
S100A8, FEN1, UTP20, ZC3H7A, YARS2, PPDPF, SDC4, RAP1GAP, ANXA8L1, TSPAN3, LMBRD1, NPDC1, MRPL39, MYO18A, LSM2, MAPK13, WARS1, TRADD, TMEM109, TRIP13, SMARCAL1, ERC2, TSNAX, RYK, DSN1,
NUP37, HSPA5, EXD2, YIF1A, PLA2G15, LHPP, MTPAP, NDUFA7, MDH1, GATB, ALAS1, DUSP4, PPIP5K1, PIGT, PSMD7, NEMF, HINT1, SEC61G, RMI1, MRPS22, GBE1, BNIP3L, EMC6, ACYP1, GCAT,
ST13, CALML5, PSMA6, RPN1, UAP1, POP7, MAP3K11, TMEM187, ATP1B1, ZW10, CCT7, FKTN
